# 18β-Glycyrrhetinic acid_SNU-1

Organism: Homo sapiens
Source: Harmonizome dataset Tahoe Therapeutics Tahoe 100M Perturbation Atlas
Set type: drug perturbation
Association: gene-drug perturbation associations by differential expression of gene following drug perturbation
Measurement: gene expression by RNA-seq

18β-Glycyrrhetinic acid perturbation in SNU-1 cell line (Tahoe Therapeutics)

Increased expression (100):
HSP90AA1, ENO2, MT2A, DUSP4, HDAC9, RPL12, EIF1, RPL18, HSPB1, S100A6, B2M, NSMCE2, RPS3, NFAT5, EEF2, PDGFC, SMC3, RPL23, NQO1, TBC1D5, PABPC1, CSDE1, PTMA, XKR6, HMGA1,
EGFR, PRDX2, TOP2A, TMEM41B, RPS12, ECT2, FTL, TJP1, PKM, TUBB4B, CNOT6L, BRD2, TPI1, LDHA, CKAP2, NCEH1, PCBP2, TACC2, DUSP6, PDE4D, PTBP2, LOXL3, GAPDH, AHCYL2, RPLP2,
GCLM, RACK1, TPT1, U2SURP, SON, ATF4, NSD1, SHC1, RPL28, NAP1L1, KIF5B, ZFP36L1, BNIP3L, CD55, MATR3, DHX36, TAGLN2, TAF1D, RAB27B, ARL6IP1, RBM25, NPM1, SPRY1, RNF145, LDHB,
IWS1, MACF1, NUCB2, CENPF, TXNIP, RFX3, ATP5F1E, CALM1, XRN1, SCD5, FAM91A1, NFIX, ZNF644, LOC112694756, KDELR1, ANXA3, RDX, TFAP2A, HP1BP3, GPX4, MIER1, LRPPRC, SCFD1, CNOT7, UTY

Decreased expression (100):
- RBMS3 (RNA binding motif single stranded interacting protein 3)
- TMSB4X (thymosin beta 4 X-linked)
- AHNAK (AHNAK nucleoprotein)
- CPED1 (cadherin like and PC-esterase domain containing 1)
- VCL (vinculin)
- SSBP2 (single stranded DNA binding protein 2)
- CAMTA1 (calmodulin binding transcription activator 1)
- B3GALT1 (beta-1,3-galactosyltransferase 1)
- PDE4B (phosphodiesterase 4B)
- VIM (vimentin)
- EXT1 (exostosin glycosyltransferase 1)
- EML4 (EMAP like 4)
- RPL35A (ribosomal protein L35a)
- CAMKMT (calmodulin-lysine N-methyltransferase)
- ASCC3 (activating signal cointegrator 1 complex subunit 3)
- GBE1 (1,4-alpha-glucan branching enzyme 1)
- RPS23 (ribosomal protein S23)
- IMMP2L (inner mitochondrial membrane peptidase subunit 2)
- NPAS2 (neuronal PAS domain protein 2)
- HSPA5 (heat shock protein family A (Hsp70) member 5)
- NFIA (nuclear factor I A)
- MAP4 (microtubule associated protein 4)
- RPS6 (ribosomal protein S6)
- BABAM2 (BRISC and BRCA1 A complex member 2)
- FOXP1 (forkhead box P1)
- PTK2 (protein tyrosine kinase 2)
- RBM39 (RNA binding motif protein 39)
- POLR2A (RNA polymerase II subunit A)
- INPP4B (inositol polyphosphate-4-phosphatase type II B)
- SMYD3 (SET and MYND domain containing 3)
- PDE10A (phosphodiesterase 10A)
- ZMYND8 (zinc finger MYND-type containing 8)
- LPP (LIM domain containing preferred translocation partner in lipoma)
- TAS2R14 (taste 2 receptor member 14)
- ARL4C (ARF like GTPase 4C)
- SETD2 (SET domain containing 2, histone lysine methyltransferase)
- FHIT (fragile histidine triad diadenosine triphosphatase)
- EPS8 (EGFR pathway substrate 8, signaling adaptor)
- ERO1A (endoplasmic reticulum oxidoreductase 1 alpha)
- PDIA3 (protein disulfide isomerase family A member 3)
- TCF12 (transcription factor 12)
- NSD2 (nuclear receptor binding SET domain protein 2)
- UNC13A (unc-13 homolog A)
- YWHAE (tyrosine 3-monooxygenase/tryptophan 5-monooxygenase activation protein epsilon)
- HNRNPK (heterogeneous nuclear ribonucleoprotein K)
- EEF1A1 (eukaryotic translation elongation factor 1 alpha 1)
- TNFRSF11B (TNF receptor superfamily member 11b)
- CANX (calnexin)
- IGF1R (insulin like growth factor 1 receptor)
- RPS25 (ribosomal protein S25)
- PHACTR4 (phosphatase and actin regulator 4)
- SLC1A3 (solute carrier family 1 member 3)
- HM13 (histocompatibility minor 13)
- RPS27A (ribosomal protein S27a)
- WDR45B (WD repeat domain 45B)
- KANK1 (KN motif and ankyrin repeat domains 1)
- FNDC3B (fibronectin type III domain containing 3B)
- GLI3 (GLI family zinc finger 3)
- MON2 (MON2 regulator of endosome-to-Golgi trafficking)
- KDM4B (lysine demethylase 4B)
- APP (amyloid beta precursor protein)
- ENOX1 (ecto-NOX disulfide-thiol exchanger 1)
- N4BP2L2 (NEDD4 binding protein 2 like 2)
- FAT1 (FAT atypical cadherin 1)
- FBXO11 (F-box protein 11)
- GCNT1 (glucosaminyl (N-acetyl) transferase 1)
- KAT6A (lysine acetyltransferase 6A)
- AGAP1 (ArfGAP with GTPase domain, ankyrin repeat and PH domain 1)
- RPL13A (ribosomal protein L13a)
- IARS1 (isoleucyl-tRNA synthetase 1)
- RYBP (RING1 and YY1 binding protein)
- SMAD3 (SMAD family member 3)
- AP3B1 (adaptor related protein complex 3 subunit beta 1)
- TUT4 (terminal uridylyl transferase 4)
- SUPT3H (SPT3 homolog, SAGA and STAGA complex component)
- RERE (arginine-glutamic acid dipeptide repeats)
- INTS6 (integrator complex subunit 6)
- MTHFD1L (methylenetetrahydrofolate dehydrogenase (NADP+ dependent) 1 like)
- ENOSF1 (enolase superfamily member 1)
- SQSTM1 (sequestosome 1)
- TLK1 (tousled like kinase 1)
- KCNMA1 (potassium calcium-activated channel subfamily M alpha 1)
- TAOK1 (TAO kinase 1)
- UBE2V1 (ubiquitin conjugating enzyme E2 V1)
- KMT2E (lysine methyltransferase 2E (inactive))
- TRIO (trio Rho guanine nucleotide exchange factor)
- RPLP1 (ribosomal protein lateral stalk subunit P1)
- ATG7 (autophagy related 7)
- YEATS2 (YEATS domain containing 2)
- NAMPT (nicotinamide phosphoribosyltransferase)
- NF1 (neurofibromin 1)
- AOPEP (aminopeptidase O (putative))
- BMP2K (BMP2 inducible kinase)
- SLC5A3 (solute carrier family 5 member 3)
- TPM4 (tropomyosin 4)
- MYO5C (myosin VC)
- BPTF (bromodomain PHD finger transcription factor)
- ZFAND3 (zinc finger AN1-type containing 3)
- GLI2 (GLI family zinc finger 2)
- IGF2BP2 (insulin like growth factor 2 mRNA binding protein 2)
